Silenced gene: H4C16
Species: Homo sapiens
Database: CM4AI KOLF21J CRISPRi Gene Perturbation Atlas, Harmonizome

Up-regulated genes (186):
ARHGAP6 RCBTB2 MUC5B SOX1 PPP1R3D APOC4 MAGEB17 PCDHB1 SLC45A3 GSTA1 LAPTM4A MT4 SLC23A3 LHX6 TAB2 UGT2B7 LCMT2 ZNF99 UFSP1 CRYZL1 MSANTD5 PCDHGA4 GPR35 GFRAL FPR2
OR1L6 PGAM4 KCNT2 CCDC187 OSTN ATOH8 LRRN4CL CD274 CTSF VSIG10L2 GRK1 ADAMTSL5 ACSL5 GOLIM4 NTN1 ST6GALNAC5 ABI3 LAMB3 EPOP EDN3 C9orf57 CEACAM20 GDNF SFTA2 CD5
CHRNG COL19A1 CA7 PRTN3 EXOC1L CDR2 PAX5 MBOAT4 GPR12 ZC2HC1B CGB7 ZNF786 SLC25A47 SMC3 TRPV6 SLC16A8 LGSN CSTL1 ZNF467 RAB6D EOMES LONRF2 ZNF778 MYOM2 CFAP47
HAO2 SLC28A2 PTGIR SMAD4 CXCL6 BTBD19 H3C13 PSMA5 OR51M1 PGAM1 SLC25A29 UCN LRP2BP DMP1 VLDLR PRSS55 TEKT5 JPH2 OR9H1 ABO XCL1 SLC26A4 DUXB AIF1L KHDC1L
ISLR2 KIF3B NXPE1 TRPM1 KLK4 HTR2B SERPINB3 OXER1 ANXA8 NR4A3 SCGN NPY2R SMPD1 ATG16L1 GMFG RNF151 GRXCR2 DUOX2 CDRT15L2 ETV7 SMPX CHTF8 SLAMF1 TMEM97 TBC1D28
CLCNKB GFI1 GLIPR1L2 NUDT18 PDF NIPAL4 ANKRD10 SPMAP1 SLC4A1 KIAA2012 F11 LBX2 PTCD1 PRMT8 SCGB1A1 NPLOC4 NRGN MAB21L3 DKK1 UNC45B CNTFR PRR35 ATP5MG PCDHA7 LPAR5
LMOD2 MUC22 ARL14EPL CD34 ATP2B3 RAB9A OR13A1 ERMN ERVV-2 C20orf144 EEF1AKMT1 CH25H CBX8 ADD1 PRSS21 SERTAD4 KLK2 OR51I2 GPRC6A CABP7 CLEC5A LMAN2 DARS2 BABAM1 ZNF527
SMIM23 BNIP5 CCDC70 ADGB CCNA1 ZC3H11B GBE1 TRPC5OS SPRR2D PWP2 TOPAZ1
